Gene set: BRD-K90999434_-666_HEPG2_6.0_h_10.0_um
Species: Homo sapiens
Database: Harmonizome dataset LINCS L1000 CMAP Signatures of Differentially Expressed Genes for Small Molecules
Set type: small molecule perturbation
Association: gene-small molecule associations by differential expression of gene following small molecule perturbation
Measurement: gene expression by L1000 assay

Increased expression (23):
- 1060P11.3
- ACSL5 (acyl-CoA synthetase long chain family member 5)
- AMACR (alpha-methylacyl-CoA racemase)
- C2CD2 (C2 calcium dependent domain containing 2)
- CA12 (carbonic anhydrase 12)
- CCL4 (C-C motif chemokine ligand 4)
- CYFIP2 (cytoplasmic FMR1 interacting protein 2)
- DDIT4 (DNA damage inducible transcript 4)
- E2F2 (E2F transcription factor 2)
- FADS1 (fatty acid desaturase 1)
- GSDME (gasdermin E)
- HMGCR (3-hydroxy-3-methylglutaryl-CoA reductase)
- IL1RN (interleukin 1 receptor antagonist)
- IQGAP2 (IQ motif containing GTPase activating protein 2)
- KIF14 (kinesin family member 14)
- LDHB (lactate dehydrogenase B)
- LSS (lanosterol synthase)
- MSX1 (msh homeobox 1)
- NTS (neurotensin)
- PLAAT4 (phospholipase A and acyltransferase 4)
- RGS2 (regulator of G protein signaling 2)
- SIRT3 (sirtuin 3)
- TXNIP (thioredoxin interacting protein)

Decreased expression (31):
FKBP4 GREM1 PAPSS2 TFAP2C MYBL1 ORC1 CA2 ISOC1 LYZ IARS2 KRT8 FRZB EFEMP1 KRT19 CYP4B1 AKR7A2 RND3 FN1 FGFR2 DKK3 AHR PRG2 RGCC DCN CDC42
RHOBTB3 IFI6 CEP15 IER3 CDC45 DUSP6
